# BRD-K18761689_4-(5-(3-fluorophenyl)-1,2,4-oxadiazol-3-yl)benzoic acid WFM1.17B_A375_6.0_h_10.0_um

Organism: Homo sapiens
Source: Harmonizome dataset LINCS L1000 CMAP Signatures of Differentially Expressed Genes for Small Molecules
Set type: small molecule perturbation
Association: gene-small molecule associations by differential expression of gene following small molecule perturbation
Measurement: gene expression by L1000 assay

Increased expression (45):
MICAL2, IL1R1, DHRS2, NID2, PEG10, 1060P11.3, CD24, WDR7, CLU, CAMK2N1, ZNF331, RBP1, THBS1, MB, CADM1, GREM1, PEG3, LRIG1, TMOD1, JAG1, UPK1B, LTBP1, EREG, PDE4DIP, AREG,
SIK1, LGR5, MAPK13, UCP2, ADRB2, C3, ADAM10, DLK1, TSPYL5, STIMATE, GULP1, FOSL2, COX7A1, FCMR, EGFL6, CHMP6, CXCR4, CHI3L1, MEIS1, CD9

Decreased expression (56):
DYNLRB1, UQCRC2, PLS3, STIP1, CIAPIN1, SKIC8, CCT2, PRNP, PRPS1, CXCL14, YTHDF1, RNH1, SNX10, APP, LGALS1, CDCA4, HMGCS1, SLC35F2, PCCB, ACSL3, NRIP1, EMP3, TM9SF3, TRIP6, STK26,
SCD, ENO1, TOR1A, ATF5, UBE2S, NOSIP, SDCBP, PRMT1, EXT1, TSPAN4, CD44, TMEM176B, TFPI, RTN2, ANXA1, HSPH1, LGALS4, IDH3G, TKT, SCAND1, MBNL2, BAG3, S100A10, CSRP1, PHLDA2,
AZGP1, SPR, UFM1, ESD, CSRP2, PIN1
